# HSPB6

Organism: Homo sapiens
Source: Harmonizome dataset CM4AI KOLF21J CRISPRi Gene Perturbation Atlas
Set type: gene perturbation
Association: gene-gene perturbation associations by differential expression of gene A following perturbation of gene B
Measurement: gene expression by RNA-seq

heat shock protein, alpha-crystallin-related, B6. This locus encodes a heat shock protein. The encoded protein likely plays a role in smooth muscle relaxation. [provided by RefSeq, Jan 2012] (NCBI Entrez Gene Database, 126393)

Increased expression (253):
COL17A1 SCNN1B AZGP1 TMOD1 GLIS1 AXDND1 LDB3 MAP3K19 POU3F2 PBOV1 CSMD3 SLC52A1 GPR20 LGALS2 SLC6A12 ADPGK FNDC1 SMIM47 LOC124903233 NPIPB12 AKAP3 PLEKHG7 LPA RDH16 IL11RA
ASPA LRG1 MEI1 SIX2 ADAM33 LRRTM3 METRNL HRH4 DACH2 MTTP HES4 SLC26A4 NME5 IL5RA CST9L DIRAS2 S100A5 RFX6 GPR101 GRPEL2 HLA-DPA1 MYLK ITIH6 EVPL KIAA1755
ERAP2 METTL21C RIMBP3C COPZ2 ATP6V0D2 CA1 SLC39A5 SUSD2 CA9 TNFRSF9 DEFB124 TDRD6 GMFB KCNIP3 KLHL24 GPT SLCO1B3 DRC4 CCN3 NECTIN3 OTOS RAX2 ALX4 VN1R1 STX11
SMPX RASD1 CATSPERH SELL HJV CFAP119 CFAP144 FAM240A H3-7 SMIM31 PEAK3 GLYATL1B DNAAF6 H2AC1 CATSPERZ DNAI3 CFAP157 KHDC1L MLANA TNFRSF18 NXPE2 PTPRB PTPRQ NKX2-5 PCDHA7
ACOT1 COX7A1 IZUMO4 HHEX WEE2 AKR1D1 NR1I3 CSAG2 NDP CCDC42 CNTN5 HNF1A PRG4 MTMR11 ORC1 CCR8 TBX6 CYP3A4 GPR4 SPDEF ONECUT3 CXCR6 S100Z HGH1 AMOTL2
GOLGA6B ADAM8 GLT1D1 SERINC4 SPINK9 CPA2 CDH10 HHATL GSTT2B ZP2 TIGIT MBOAT4 PCDHGB1 PDCL2 OGDH KCNK2 ZNF132 GAGE10 RNF112 DDB2 MAMLD1 MAB21L2 RANBP3L DOCK8 CD247
CYP2D6 GPC6 CLMP PLA2G2A ETV3L SFTA2 LIF TMEM255A GOLGA8K RASL11A FGR C2CD4B COX7B2 SERPINA5 ALPK3 ALKBH1 IGF2 KLK4 PABPN1L SPATA9 UTS2R PRR35 NLRP14 TMEM184A MMEL1
XCR1 TGM1 ADRA1B CLCNKA PARP15 GRAPL RTN4RL1 TAS2R41 TRPM1 SSX3 PGM5 SHBG MEIG1 ADAMTS18 ACADL ABRA DCST2 IL17D OXER1 LYPD5 KCNK15 ANGPTL3 LCP2 TRAPPC2B SCGB1A1
VTCN1 NUTM2B CARD9 TBC1D10C FCN3 CD33 RUFY4 SLC43A3 PLCXD2 CARM1 IRF4 ITGA9 POLQ TFG TRA2A H4C5 ANKRD17 IL4I1 FRS3 VASH1 PPM1F YAF2 VPS13B AIF1 RAB7A
EED PLXNA4 NAA60 FADS1 ZPBP TBC1D4 EXPH5 CDON PRP4K IFFO2 DERL1 SRGAP2C SLC22A3 NOXRED1 PACSIN3 AP1S3 TADA2B UBTD1 RAB11B NDST3 A2ML1 MT1H SLC38A6 HLA-DRB1 CAVIN4
CASP7 HECW1 TNFRSF10D

Decreased expression (120):
- GDPGP1 (GDP-D-glucose phosphorylase 1)
- CASKIN1 (CASK interacting protein 1)
- SUPT4H1 (SPT4 homolog, DSIF elongation factor subunit)
- PRDM16 (PR/SET domain 16)
- CCDC159 (coiled-coil domain containing 159)
- RGS19 (regulator of G protein signaling 19)
- DKKL1 (dickkopf like acrosomal protein 1)
- KLHDC8B (kelch domain containing 8B)
- FAM24B (family with sequence similarity 24 member B)
- KIAA1614 (KIAA1614)
- FN3K (fructosamine 3 kinase)
- ZNF385C (zinc finger protein 385C)
- ENKUR (enkurin, TRPC channel interacting protein)
- HTRA3 (HtrA serine peptidase 3)
- HGSNAT (heparan-alpha-glucosaminide N-acetyltransferase)
- UBE2U (ubiquitin conjugating enzyme E2 U)
- MID2 (midline 2)
- GPR22 (G protein-coupled receptor 22)
- ANGPTL7 (angiopoietin like 7)
- CCT8 (chaperonin containing TCP1 subunit 8)
- GCKR (glucokinase regulator)
- CCDC38 (coiled-coil domain containing 38)
- DCAF11 (DDB1 and CUL4 associated factor 11)
- TMEM81 (transmembrane protein 81)
- FANCD2OS (FANCD2 opposite strand)
- DDX54 (DEAD-box helicase 54)
- TYW1B (tRNA-yW synthesizing protein 1 homolog B)
- LOC105378220
- ANG (angiogenin)
- GSTM2 (glutathione S-transferase mu 2)
- PAFAH2 (platelet activating factor acetylhydrolase 2)
- KCND1 (potassium voltage-gated channel subfamily D member 1)
- GCK (glucokinase)
- FAM149B1 (family with sequence similarity 149 member B1)
- ETAA1 (ETAA1 activator of ATR kinase)
- YPEL4 (yippee like 4)
- BORCS6 (BLOC-1 related complex subunit 6)
- PLAAT3 (phospholipase A and acyltransferase 3)
- ADGRG1 (adhesion G protein-coupled receptor G1)
- TVP23C (trans-golgi network vesicle protein 23 homolog C)
- MADD (MAP kinase activating death domain)
- SCN2A (sodium voltage-gated channel alpha subunit 2)
- SLC26A7 (solute carrier family 26 member 7)
- BNIP3 (BCL2 interacting protein 3)
- SMOC2 (SPARC related modular calcium binding 2)
- OVGP1 (oviductal glycoprotein 1)
- RAB11FIP1 (RAB11 family interacting protein 1)
- CUL9 (cullin 9)
- DCPH1 (damage control phosphatase 1)
- PPP1R3G (protein phosphatase 1 regulatory subunit 3G)
- SPATA32 (spermatogenesis associated 32)
- NCOA2 (nuclear receptor coactivator 2)
- IP6K1 (inositol hexakisphosphate kinase 1)
- VAV3 (vav guanine nucleotide exchange factor 3)
- COL9A2 (collagen type IX alpha 2 chain)
- SFRP1 (secreted frizzled related protein 1)
- C11orf96 (chromosome 11 open reading frame 96)
- DCLK2 (doublecortin like kinase 2)
- DNAJC19 (DnaJ heat shock protein family (Hsp40) member C19)
- PCDHGA6 (protocadherin gamma subfamily A, 6)
- PCDHGA7 (protocadherin gamma subfamily A, 7)
- IFI35 (interferon induced protein 35)
- CCSAP (centriole, cilia and spindle associated protein)
- EIF3CL (eukaryotic translation initiation factor 3 subunit C like)
- ADAM17 (ADAM metallopeptidase domain 17)
- HLA-G (major histocompatibility complex, class I, G)
- HCLS1 (hematopoietic cell-specific Lyn substrate 1)
- LDLRAD2 (low density lipoprotein receptor class A domain containing 2)
- PRSS50 (serine protease 50)
- TAF3 (TATA-box binding protein associated factor 3)
- FLRT3 (fibronectin leucine rich transmembrane protein 3)
- NKAIN4 (sodium/potassium transporting ATPase interacting 4)
- ZNF14 (zinc finger protein 14)
- DENND2A (DENN domain containing 2A)
- KIF5A (kinesin family member 5A)
- ZFAND3 (zinc finger AN1-type containing 3)
- CNNM1 (cyclin and CBS domain divalent metal cation transport mediator 1)
- ZNF354A (zinc finger protein 354A)
- SCAND1 (SCAN domain containing 1)
- SIK3 (SIK family kinase 3)
- TNS2 (tensin 2)
- PGS1 (phosphatidylglycerophosphate synthase 1)
- GNAL (G protein subunit alpha L)
- AFAP1L2 (actin filament associated protein 1 like 2)
- MAP6D1 (MAP6 domain containing 1)
- NUDT1 (nudix hydrolase 1)
- TM6SF2 (transmembrane 6 superfamily member 2)
- RPUSD3 (RNA pseudouridine synthase D3)
- ZNF333 (zinc finger protein 333)
- RAPGEF4 (Rap guanine nucleotide exchange factor 4)
- DLL1 (delta like canonical Notch ligand 1)
- PDZK1 (PDZ domain containing 1)
- MED16 (mediator complex subunit 16)
- COL8A1 (collagen type VIII alpha 1 chain)
- FEN1 (flap structure-specific endonuclease 1)
- OSCAR (osteoclast associated Ig-like receptor)
- BANK1 (B cell scaffold protein with ankyrin repeats 1)
- C19orf25 (chromosome 19 open reading frame 25)
- STAR (steroidogenic acute regulatory protein)
- HHIP (hedgehog interacting protein)
- CCDC22 (CCC complex scaffolding subunit CCDC22)
- GLP1R (glucagon like peptide 1 receptor)
- CAMK2N2 (calcium/calmodulin dependent protein kinase II inhibitor 2)
- FZR1 (fizzy and cell division cycle 20 related 1)
- ABI1 (abl interactor 1)
- LHFPL3 (LHFPL tetraspan subfamily member 3)
- P2RY11 (purinergic receptor P2Y11)
- PRCP (prolylcarboxypeptidase)
- ZBTB4 (zinc finger and BTB domain containing 4)
- CSRNP3 (cysteine and serine rich nuclear protein 3)
- MOB4 (MOB family member 4, phocein)
- PTPRK (protein tyrosine phosphatase receptor type K)
- GPHRA (golgi pH regulator A)
- OCIAD1 (OCIA domain containing 1)
- EID2 (EP300 interacting inhibitor of differentiation 2)
- PSMD7 (proteasome 26S subunit, non-ATPase 7)
- PTP4A3 (protein tyrosine phosphatase 4A3)
- DSEL (dermatan sulfate epimerase like)
- HTRA1 (HtrA serine peptidase 1)
- ARHGDIA (Rho GDP dissociation inhibitor alpha)
